Silenced gene: COX19
Species: Homo sapiens
Database: CM4AI KOLF21J CRISPRi Gene Perturbation Atlas, Harmonizome

Up-regulated genes (216):
ZC3H11D, SLC22A25, CDC20B, POGK, RIIAD1, NUTM2D, GPX6, LITAF, RNASE6, USPL1, C9orf57, CATSPERH, RNF227, TCP11L2, AWAT2, XG, SMPDL3A, S100B, FAM216B, LRRC15, STT3B, RORC, MUC16, CCNG1, CH25H,
PLA2G5, KRT17, ZACN, ALDH3B2, TBPL2, LSS, MYOM1, CLEC9A, SP140L, CMPK2, KCTD3, ANKRD36, PAX2, INSM1, SLITRK1, RPS15, PCDHAC2, LY6K, MT4, ALAS2, TMPRSS7, GOLGA8R, ZNF534, PRSS54, STX17,
TEKT5, PHF24, YTHDF2, LRRC32, YIPF7, CCL25, SEZ6L, CXCR6, PCDHGA5, MNX1, IL21R, TPT1, LPO, LDLRAD2, HOXD3, LYG1, CRYBB2, MYOM3, DNAI7, HTR6, BTNL9, SGCG, BICC1, SCUBE1, SLC22A10,
DCST1, CEACAM20, CHRD, DIPK1B, TMOD1, PET100, FAM177B, NTN5, MRPL24, IFITM2, LYL1, CLEC18B, RBPJL, LRRC43, CNTNAP2, PECAM1, LRRC25, CCR6, NUTF2, ZC3H11B, SLC10A5, KRT13, MAB21L1, CRH, CABP7,
NPM1, LOXHD1, NSMCE3, LIX1, LPIN3, SH3BP1, SHISA8, GRP, RPL3, BMP5, CDKN3, CRYBA1, TFPI, HHIPL2, DIPK1A, LRRIQ4, GPD1, ARHGAP36, MAGEA2, ONECUT1, ANKRA2, ADAD2, ZIC4, NPIPB9, ALOX5AP,
TMEM191C, FAM9C, SPARCL1, SMCO3, NHLRC2, SULT1E1, KCNJ1, DRAP1, HSF4, RPS15A, OCM, ITGB7, SIPA1L2, C8orf74, CCN5, TMPRSS15, LRCH2, SMC4, SEPTIN6, RPS18, CD300A, CTU2, CHRND, DND1, SPATA46,
SLFN14, GYG1, OR11A1, SLC22A31, GPATCH4, MZT2B, ETV3L, OR10AG1, LTBP2, LPAR5, LYRM9, NLRP14, RACK1, UCHL1, GLT8D1, MAG, EPCIP, PKD2L1, PCDHGC3, OR2AG1, UQCRC2, KCNF1, AIFM3, C2orf78, HES2,
RS1, MYO1F, TUBA3D, ASPG, EMC4, RGS8, S100P, PGA5, FGF22, CD200R1L, PCDHA4, CNTN2, CXCL14, ITGAL, OR13H1, GFAP, PRICKLE4, WNT3A, MARCOL, LMO1, PCDHGB3, CELA2B, PLA2G4E, ADAM22, GPR75,
CEP95, C1orf105, STN1, PALMD, SNAPC1, LCE6A, ATOH8, SCNN1D, DOK7, DRD5, CISD1, EPPIN, COL15A1, EXOC3L1, ZNF136, IRAG2
